# BML-278

Organism: Homo sapiens
Source: Harmonizome dataset LINCS L1000 CMAP Chemical Perturbation Consensus Signatures
Set type: small molecule perturbation
Association: gene-small molecule associations by differential expression of gene following small molecule perturbation
Measurement: gene expression by L1000 assay

Increased expression (4):
- SUV39H1 (SUV39H1 histone lysine methyltransferase)
- CCP110 (centriolar coiled-coil protein 110)
- MTA1 (metastasis associated 1)
- CA4 (carbonic anhydrase 4)

Decreased expression (1):
- CSRP1 (cysteine and glycine rich protein 1)
